# BRD-K09991945_GSK-3 Inhibitor II_VCAP_24.0_h_10.0_um

Organism: Homo sapiens
Source: Harmonizome dataset LINCS L1000 CMAP Signatures of Differentially Expressed Genes for Small Molecules
Set type: small molecule perturbation
Association: gene-small molecule associations by differential expression of gene following small molecule perturbation
Measurement: gene expression by L1000 assay

Increased expression (21):
TNS1, OLFM4, NID2, CDC25A, TGFBR2, RGS5, MTUS1, EZH2, DLK1, PCNA, S100P, NSDHL, CSE1L, 1060P11.3, ENPP2, IGL, PNP, ALDH1A1, PLAGL1, SRPX, COL15A1

Decreased expression (14):
WDTC1, EIF5B, SLC7A8, CAST, SPDEF, CD52, S100A10, GMPR, PRKACB, MICAL2, CLGN, CAPN2, CADM1, PEG3
